Gene list: Amiodarone-37.04 uM in DMSO-Rat-Primary rat hepatocytes-1d
Species: Rattus norvegicus
Database: Enrichr library DrugMatrix
Set type: genes differentially expressed in rat or human cells and tissues after a compound
Resource: https://ntp.niehs.nih.gov/drugmatrix/

Up-regulated or higher (255):
Gem, Gtpbp2, Scarb1, Rps3a, Snrpb, Dennd5a, Mag, Cdv3l1, Dclre1a, Laptm4b, Yars1, Tecpr1, Mapk6, Fads3, Ubqln1, Vegfb, Eif3h, Ctsl, Cd63, Acly, Pdlim1, Tsx, Epcam, Abcf1, Ostf1,
Hnrnpk, Acsl3, Dpp7, Trim27, Ap1ar, Secisbp2l, Acsl4, Bsg, Stmn1, Sc5d, Gpnmb, Lss, Acaa1b, Mrps18b, Plat, Pelo, Map2k5, Atp6v1f, Atp6v1c1, Bri3, Spns1, Ciao2b, Med1, Cnppd1, Rps8,
Alb, Hmgcs1, Rab21, Zfp36l2, Cnn3, Rnasek, Glmp, Eef2, Atp6v1a, Hmga2, Eif2s2, Gstp1, Pgam1, Slc38a2, Thada, Rufy1, Cyb5b, Stk10, Fasn, Fads1, Tgoln2, Hnrnpf, Mgat3, Commd8, Comtd1,
Rsl1d1, Hprt1, Idi1, Ero1a, Dot1l, Cfl1, Tceal8, Ran, Rpsa, Bzw1, Hadhb, Pgk1, Rack1, Atp6ap2, Shmt2, Neu1, Decr1, Grn, Faap24, Rps6, Ola1, Mvd, Ndrg1, UGT1A6, Smad5,
Acaa2, Dpm2, Asah1, Gars1, Plin3, Mthfd2, Banf1, Chac1, Arl8b, Nsa2, Nsun2, Pitrm1, Asns, Cd44, Acta1, Popdc2, Etf1, Wbp2, Nsdhl, Scn4a, Hnrnpa1, Map2k1, Hspb8, Myadm, Esam,
Mgmt, Tmem254, Aldoc, Anxa5, Npc2, Npm1, Pfdn2, Rras, Srsf11, Tceal9, Plekhb2, Ube2b, Cox5a, Ybx3, Psat1, Slc3a2, Sirt2, Plcg1, Vps51, Lamtor1, Hif1a, Txndc12, Dlat, Armc10, Nrbp1,
LOC690109, Rab11fip5, Camk1, Ctsd, Pum3, Oser1, Apoe, Washc5, Nifk, Tmem147, Tpm4, Adh1c, Dsp, Btg2, Ddx21, Wdfy1, Gadd45a, Tars1, Fkbp1a, Pmvk, Odc1, Gdi2, Eef1g, Prelid1, Egln1,
Herpud1, RGD1565157, Eef1b2, Rai14, Sms, Comt, Sft2d2, Psmd6, Chchd3, Rpl10, Furin, Eif2s1, Pitpnb, Cert1, Optn, Lars1, Rdh11, Casp4, Lgals3, Cdh1, Nlgn2, Sod2, Ifrd1, Nme2, Smox,
Iars1, Vps29, Clta, Flna, Kpna3, Sars1, Tmem38b, Nptxr, Rpl6, Lamp1, Msmo1, Tprg1l, Bex3, Rbis, Slc2a1, Prps1, Atp6v0b, Ntmt1, Acsl1, Cstb, Cgn, Ccn2, Gspt1, Rps20, Slc25a3,
Runx1, Fermt2, Tmed10, Enc1, Ldhal1, Tfg, Inhbe, Tes, Canx, Rnh1, Bdh2, Uap1l1, C1qbp, Fcgrt, Rragd, Tagln, Psph, Aopep, Pacc1, Ccng1, Manba, Dgat2, Glod5, Rab6a, Skap2,
Slc17a5, Eif3a, Rpl23, Rwdd4, Yae1

Down-regulated or lower (345):
Pnrc1 Reep6 Orm1 Akr1c14 Rab17 Net1 Calm3 Cdc50a Pccb Maob Nufip1 Babam2 Mrpl16 Anp32a Eif5 Dnpep Tyrobp Churc1 Spp2 Ugdh Sh3bgr Itih3 Vkorc1 Wdr1 Arhgap8
Arl6ip5 Tsen34 Vps9d1 Csrp1 Copb2 Nap1l4 Lypla2 Ndufb8 Ei24 Rnls Parp16 Nupr1 Akr7a3 Nit1 Psmc2 Use1 Lcn2 Mrps12 Uggt1 Trap1 Ephx1 Cavin3 Cnp LOC685548 Irf7
Ca3 Tubb5 Stard10 Zfp36l1 Cyb5a Rps19 Aox1 Gstm1 Gsta3 Rps10 Tgm2 Fbxw5 Tmem223 Dynll1 Zfand6 Pabir1 Arf4 Mrpl41 Son Fth1 Ddx50 Kdelr1 RGD1561181 Upb1 Psme2 Ndufa3
Gamt Emc3 Psmb9 Agt G3bp2 Cdipt Glyatl2 Sptbn1 Cxcl1 Cxcl11 Rnf7 Stap2 St3gal6 Kansl2 Cisd1 Ndfip1 Urod Slc22a18 Mrps16 Rnf5 Rpl10a Tbca Rab5if Glul Adi1
Bcas2 Rida Rarres2 Ndufa5 Jun Stt3b Mpc1 Atp5f1d Rbbp7 Mal2 Park7 Cyp3a18 Itm2c Nfe2l2 Rps17 Ppa1 Tmed9 C10h5orf15 Cyp2c6 Psma4 Gc Psma1 Macir Psme4 Gstt3
Msrb1 Slc40a1 Fmo5 Srd5a1 Selenow Pgrmc1 Tacr1 Cyp2c22 Trappc1 Cyp2e1 Pyroxd2 Clu Rpl12 Osbpl9 Calm2 Tgif1 Fam3a Nubp1 Ccl6 Anp32e Cr1l Pbld1 RGD1564906 Sdhd Dusp2
Cops6 Tram1 Hmgn1 Yipf1 Serpina3n Cxcl16 Apcs Naxe Tcea3 Ube2r2 Alcam Osgin1 Lcat Mdh2 Mtarc2 Proc Psmb7 Higd2a S100a16 Mif Pah Dus1l Ubl3 Psme1 Gpx2
Tomm22 Micos10 Hao2 Gsta2 Ergic1 C2 Nek7 Btf3 Vmp1 Tpt1 Creld2 Enpp3 Clp1 Psmg1 Vtn F5 Palm2akap2 Scp2 Auh A2m Pnp Pttg1ip Ptgr1 Ndufb11 Dalrd3
Cox19 Nrep Aldh3a2 Plaat3 Ninj1 Sdhb HSD3B Sorbs1 Ccdc47 Crym Btbd2 Reln Psmb3 Ube2l6 Akr1d1 Rpl32 Ptpn21 Hsd17b6 Mrpl18 Phlda3 Ugt2b15 Serpinb9 Ctsc Taldo1 Alad
Srxn1 Atp5mc3 Avpr1a Ldha Mtus1 Ndufb5 Txn1 Ugp2 Khk Dhrs3 Psma5 Pgap6 Nipsnap1 Lurap1l Plbd2 Fkbp11 Cldn3 Atp5f1a Psmb10 Bcap31 Cideb Apoc1 Mxd4 Sephs1 Uqcrh
Usp5 Fbxo9 LOC100125365 Mgst1 Sdf2l1 Timm8a1 Rps15 Ube2z Irak1 Diaph1 Tuba1b Wfdc2 Lamtor2 Isyna1 Mkln1 Cp C1s F10 Apoa2 Pkdcc Dab2ip Kcna2 Rpl39 Atp5po Tm4sf4
Apoa1 Azgp1 Gclc Sult1a1 Fabp1 RT1-Da Mgat1 Tmem205 Nme3 Selenbp1 Ppdpf Gypc Mpnd Tcp1 C13h1orf115 Nipsnap3a Rnase4 LOC120101643 Mrpl17 Selenof Cd74 Pcbp1 Cdo1 Psmd3 Swi5
Mrfap1 Pigr Exosc4 Ndufaf8 Fgb Eci3 Gclm Gbe1 Selenop Ccz1 Havcr1 Nr0b2 Timm13 Hp Arap1 Rbp1 Sod1 Serpina10 Urah Fabp7 Sqor Akr1a1 LOC100910973 Dhrs1 Rrp7a
Tst Txndc15 Stmp1 Pdia3 Prdx1 Alg5 Prdx4 Cycs Agrn Atp5pb Dlc1 Dram2 Pfdn5 Tubb4b Tmem176a Rad23b Hmgn3 Trak2 Ctnnal1
